# LJP006 LNCAP 24H-OSI-027-10

Organism: Homo sapiens
Source: Enrichr library LINCS L1000 Chem Pert
Set type: genes differentially expressed after treatment with a drug or compound
Resource: https://clue.io/

Up-regulated or higher (114):
- ABCC4 (ATP binding cassette subfamily C member 4 (PEL blood group))
- AKAP17A (A-kinase anchoring protein 17A)
- ALG13 (ALG13 UDP-N-acetylglucosaminyltransferase subunit)
- AMACR (alpha-methylacyl-CoA racemase)
- ATMIN (ATM interactor)
- ATP9A (ATPase phospholipid transporting 9A)
- BASP1 (brain abundant membrane attached signal protein 1)
- BNIP3L (BCL2 interacting protein 3 like)
- BTBD3 (BTB domain containing 3)
- CAMLG (calcium modulating ligand)
- CAPRIN2 (caprin family member 2)
- CDK5RAP3 (CDK5 regulatory subunit associated protein 3)
- CDKN1B (cyclin dependent kinase inhibitor 1B)
- CIRBP (cold inducible RNA binding protein)
- CSGALNACT1 (chondroitin sulfate N-acetylgalactosaminyltransferase 1)
- CST1 (cystatin SN)
- CST3 (cystatin C)
- DIAPH2 (diaphanous related formin 2)
- DUSP4 (dual specificity phosphatase 4)
- EDN3 (endothelin 3)
- ENOSF1 (enolase superfamily member 1)
- ETV1 (ETS variant transcription factor 1)
- FGG (fibrinogen gamma chain)
- FXR1 (FMR1 autosomal homolog 1)
- GJA1 (gap junction protein alpha 1)
- GOLGA8A (golgin A8 family member A)
- GOLGA8B (golgin A8 family member B)
- GOLGA8H (golgin A8 family member H)
- HNRNPD (heterogeneous nuclear ribonucleoprotein D)
- HP (haptoglobin)
- ID4 (inhibitor of DNA binding 4)
- IDUA (alpha-L-iduronidase)
- IGFBP3 (insulin like growth factor binding protein 3)
- IGFBP7 (insulin like growth factor binding protein 7)
- IMPDH2 (inosine monophosphate dehydrogenase 2)
- IRS1 (insulin receptor substrate 1)
- IRS2 (insulin receptor substrate 2)
- JADE2 (jade family PHD finger 2)
- JAG1 (jagged canonical Notch ligand 1)
- KAT6B (lysine acetyltransferase 6B)
- KBTBD11 (kelch repeat and BTB domain containing 11)
- KDM3A (lysine demethylase 3A)
- KIZ (kizuna centrosomal protein)
- KLF5 (KLF transcription factor 5)
- KMT5B (lysine methyltransferase 5B)
- LAMA3 (laminin subunit alpha 3)
- LAMA5 (laminin subunit alpha 5)
- LAMB2 (laminin subunit beta 2)
- LAMC2 (laminin subunit gamma 2)
- LGALS8 (galectin 8)
- LIMS1 (LIM zinc finger domain containing 1)
- MAN2B1 (mannosidase alpha class 2B member 1)
- MERTK (MER proto-oncogene, tyrosine kinase)
- MGLL (monoglyceride lipase)
- MID1 (midline 1)
- N4BP2L2 (NEDD4 binding protein 2 like 2)
- NEAT1 (nuclear paraspeckle assembly transcript 1)
- NOP53 (NOP53 ribosome biogenesis factor)
- NOTCH2NLA (notch 2 N-terminal like A)
- NPEPL1 (aminopeptidase like 1)
- NTS (neurotensin)
- OGT (O-linked N-acetylglucosamine (GlcNAc) transferase)
- OSBPL1A (oxysterol binding protein like 1A)
- P4HTM (prolyl 4-hydroxylase, transmembrane)
- PAWR (pro-apoptotic WT1 regulator)
- PBX1 (PBX homeobox 1)
- PCMTD2 (protein-L-isoaspartate (D-aspartate) O-methyltransferase domain containing 2)
- PILRB (paired immunoglobin like type 2 receptor beta)
- PKD1P1 (polycystin 1, transient receptor potential channel interacting pseudogene 1)
- PLBD1 (phospholipase B domain containing 1)
- PLCB4 (phospholipase C beta 4)
- PLEKHA5 (pleckstrin homology domain containing A5)
- PLK2 (polo like kinase 2)
- PTGIS (prostaglandin I2 synthase)
- QARS
- RASSF2 (Ras association domain family member 2)
- RGL2 (ral guanine nucleotide dissociation stimulator like 2)
- RNASET2 (ribonuclease T2)
- RND3 (Rho family GTPase 3)
- RPL31 (ribosomal protein L31)
- RPL38 (ribosomal protein L38)
- RPS11 (ribosomal protein S11)
- RRAGD (Ras related GTP binding D)
- RSRP1 (arginine and serine rich protein 1)
- SAT1 (spermidine/spermine N1-acetyltransferase 1)
- SELENOP (selenoprotein P)
- SEMA3C (semaphorin 3C)
- SFRP4 (secreted frizzled related protein 4)
- SIRT1 (sirtuin 1)
- SLC25A6 (solute carrier family 25 member 6)
- SLC35E2B (solute carrier family 35 member E2B)
- SLC4A4 (solute carrier family 4 member 4)
- SLC75A1 (solute carrier family 75 member 1)
- SMAD7 (SMAD family member 7)
- SMYD2 (SET and MYND domain containing 2)
- SORL1 (sortilin related receptor 1)
- SPATA20 (spermatogenesis associated 20)
- SPINT1 (serine peptidase inhibitor, Kunitz type 1)
- SRSF5 (serine and arginine rich splicing factor 5)
- TARBP1 (tRNA guanosine 2 -O-methyltransferase TARBP1)
- TENT5A (terminal nucleotidyltransferase 5A)
- TFPI2 (tissue factor pathway inhibitor 2)
- TLE1 (TLE family member 1, transcriptional corepressor)
- TM4SF1 (transmembrane 4 L six family member 1)
- TNS3 (tensin 3)
- TPP1 (tripeptidyl peptidase 1)
- USP34 (ubiquitin specific peptidase 34)
- VPS13B (vacuolar protein sorting 13 homolog B)
- WDR45 (WD repeat domain 45)
- ZKSCAN1 (zinc finger with KRAB and SCAN domains 1)
- ZMIZ1 (zinc finger MIZ-type containing 1)
- ZNF586 (zinc finger protein 586)
- ZNF83 (zinc finger protein 83)
- ZNF91 (zinc finger protein 91)

Down-regulated or lower (119):
ANPEP, APOBEC3B, ASF1B, ATAD2, BIRC5, BRCA1, CCL20, CCNA2, CDC25A, CDC42, CDC45, CDC6, CDCA4, CDK1, CDK2, CDKN3, CENPM, CENPU, CEP55, CHEK1, CHEK2, CKS1B, CLIC4, CSTA, DBI,
DCK, DCTPP1, DDIT4, DHFR, DSCC1, DTL, EBP, EIF4EBP1, ELOVL6, ENO1, EXO1, FANCI, FAS, FEN1, FOXM1, GATA3, GINS1, GINS2, H2AX, H2AZ1, H4C3, HACD3, HELLS, HMGB2, HSPA8,
IDI1, IGKC, IGL, KIF4A, LGALS1, LMNB1, LSM4, MAD2L1, MAL, MAMLD1, MARS1, MCM10, MCM2, MCM3, MCM4, MCM5, MCM6, MCM7, MELK, MYBL2, NAT1, NCAPG2, NEMP1, NQO1, NUSAP1,
PBK, PCK2, PCLAF, PCNA, PHGDH, PHLDA2, PIK3R3, PIP, PNP, POLA2, POLE2, POLR3K, PRC1, PSAT1, PSPH, RACGAP1, RAD51, RAD51AP1, RAD51C, RFC2, RFC3, RFC4, RFC5, RNASEH2A, RPA3,
RRM2, SHCBP1, SNRNP25, SPC25, STMN1, TAGLN2, TIMELESS, TK1, TMPO, TPX2, TRIP13, TSPAN13, TUBB, TUBB2A, TUBG1, TYMS, VRK1, ZWILCH, ZWINT
